Gene list: CPC006 HCC515 6H-wortmannin-10.0
Species: Homo sapiens
Database: Enrichr library LINCS L1000 Chem Pert
Set type: genes differentially expressed after treatment with a drug or compound
Resource: https://clue.io/

Up-regulated or higher (46):
ADCY3, ALDH18A1, ANKRD2, AOX1, AQP1, ARID5B, ATXN10, CAPN10, CBLL1, CCL25, CERS4, CGGBP1, CLBA1, CLEC4A, CLN3, COQ8A, DBH, DNAH3, EDA, EHD1, EPHA3, ERAP1, FDFT1, GPER1, GREM2,
HIGD1B, HIGD2A, HTRA2, ITGB4, KIAA0753, KXD1, LDB1, LHCGR, LOXL1, MLEC, NUCB2, PDLIM2, PKP3, POLD4, PPFIBP1, PTK2B, RAC2, RAP1GAP, SPR, SYK, TRIM13

Down-regulated or lower (43):
AGFG2, AKR1B1, ANK2, APBB2, ARHGAP35, ASS1, ATP2B1, AURKA, BBIP1, CANX, CD22, CENPS, CHMP3, CLCA2, CREBL2, CTBP2, DNPH1, DPF2, EED, EFCAB11, EIF2B3, ELF4, EPAS1, FAM149B1, FUT6,
GABRQ, HCN2, HLA-DMA, HMGN5, HOMER2, HSPG2, HTR3A, IL16, LINC01565, LPGAT1, MCOLN1, NPAS2, PDE4DIP, SGF29, SH3BP5, TP53BP1, TSPAN4, WASHC3
